Finasteride_KATO III
Homo sapiens, Harmonizome dataset Tahoe Therapeutics Tahoe 100M Perturbation Atlas

Finasteride perturbation in KATO III cell line (Tahoe Therapeutics)

Set type: drug perturbation
Association: gene-drug perturbation associations by differential expression of gene following drug perturbation
Measurement: gene expression by RNA-seq

Increased expression (100):
FNDC3B, VEGFA, SPTBN1, MYH9, ZFAND3, BCL2L1, GOLGA4, HYOU1, GPRC5A, DSPP, TNFRSF10B, ZNF292, ARHGEF12, KMT2C, MBNL2, CTNND1, VMP1, AVL9, ARHGAP32, AKAP13, CCNL1, TXNRD1, AKAP9, ATXN1, CTNNA1,
EXT1, PTPN12, PHC3, ANXA11, FAT1, TRIM2, MACF1, KDM6A, PICALM, STK24, BIRC6, SLC7A11, COG5, SLCO1B3, HUWE1, SNX13, USP9X, RB1CC1, SEL1L, WWC1, FAM13A, MYOF, SNX9, YAP1, NBAS,
NEK7, TNKS, JMJD1C, CUL3, GFPT1, UBR5, PTEN, TBL1XR1, CCNY, FHIP1A, UBE2H, KMT2E, ITCH, SRRM2, ADAM9, DDX6, KDM4C, CEMIP2, AGAP1, KDM3A, ESRP1, CADPS2, OGT, ARHGAP42, ALPK1,
SEPTIN9, ANKRD11, DSCAM, TES, CNOT1, FNDC3A, KDM2A, UBA6, YEATS2, FTH1, MON2, ARF4, SH3RF1, RALGAPA2, TNRC18, MED13L, CLTC, HELZ, PTPRN2, USP34, TMF1, LPP, SPAG9, KLHL29, XRN1

Decreased expression (100):
TMSB10, TPT1, GAPDH, PTMA, HSPA5, RPL35A, AGR2, FTL, CEACAM6, HSP90AA1, NPSR1, RPS6, RPL23, S100A6, EIF1, RPLP1, S100A10, HSP90B1, RPS19, HLA-A, RPS21, CEACAM5, RPS8, ATP1B1, RPL19,
SCD, RPL34, ACTG1, PGK1, RPS25, RPS3, S100P, FGFR2, IFI27, RPL12, ATF5, GNAS, RPS16, B2M, ARL6IP1, S100A9, LCN2, RPL8, RPS24, LMNA, IFI6, RPL26, RPS27A, EMP1, RPL18,
EPCAM, PKM, RPL38, TM4SF1, RPL9, KLF5, RPL37A, AREG, SOX4, HNRNPA2B1, RPL11, RPL36A, S100A11, HLA-E, EIF2S2, RPS29, RPL32, INSIG1, LOC112694756, HLA-B, GSTP1, HMGB1, RPL28, ATF7IP2, LOC102724023,
RPL27, RPS12, YWHAB, PPDPF, RPL35, INTS6, RPLP2, RPLP0, SEC61G, KRT19, PSMA7, UBB, HMGA1, RPL5, RPS14, SLC38A1, CALR, RPS5, CHCHD2, MYL12B, MYL12A, ZFP36L2, LLGL2, CALM1, RRBP1
